# Facilitates Ctrl-Cas9 Trib3-Cas9 Lymphoma GSE117128 1

Organism: Homo sapiens
Source: Enrichr library RNAseq Automatic GEO Signatures Human
Set type: genes differentially expressed between conditions of a GEO RNA-seq study

Up-regulated or higher (250):
MYL6, HSPA8, HSPD1, LSM3, EFCAB14, RFX2, SMAD6, PXDN, BRD3OS, DUSP7, LLGL2, PIK3R5, SEC61G, CSGALNACT1, ZFYVE21, PDCD2L, GSTM3, VCP, DNAAF3, GPR17, DNAJA1, FAM111B, NXF1, CD1A, ETS2,
GNG4, HSBP1, CRK, TBC1D3C, UBE2Q2, ZNF473, MNS1, RORC, HEPH, PTTG1, UTP11, EFEMP1, SRSF1, SAMD1, DIAPH3, PMEPA1, RND2, ZNF891, HCLS1, NHSL3, POLR1G, SWAP70, FOXH1, DAD1, SLX1B,
ELOF1, CD1C, LIMS2, KIF3B, HAL, FGFR3, SKP2, TRAC, TUBB4A, GCNT4, NUMBL, PIGV, ANXA6, SLC37A4, PITPNM1, SSH3, PABIR2, NUDC, KIRREL1, RPL36AL, RALGDS, CENPW, PXYLP1, CHLSN, MYT1L,
LRRC59, CHRDL1, UBB, CHORDC1, APBA1, SERPINB2, NDUFB3, CNIH2, TUFT1, MT2A, ZDHHC18, RAET1E, PFDN6, KIFC2, SULT1A3, TSPOAP1, ARMCX6, AAR2, CNNM3, CENPB, HOMER2, CD2, MLLT11, MSRB3, BAG1,
RNF145, GLRX, UNC13B, TXN, UST, PRDX1, RFLNA, UHRF1, BST2, ZNF281, RP11-673C5.1, DCTPP1, CYRIA, CCNB1, SLC39A7, SNN, AHSA1, ARID3A, TUBA1B, VDAC1, UROD, ZNF705EP, PRDM10, DNMT3B, CRYM,
GTF2B, AC005943.2, LRTM3, TUBB3, STIP1, PSMD1, ANKRD52, STARD9, CETN2, DAPK1, DENND10, SURF6, DUSP1, HSPH1, PARP1, ESPL1, DOK3, SLBP, JMJD6, ANLN, CX3CR1, DCLK3, RTL6, SAPCD2, RNASEH2C,
NT5DC2, MAGEA4, FERMT1, TUBB4B, MTCL1, DNAAF5, ZNF717, PIK3AP1, PPIA, SAR1A, CTNNA1, ILDR2, PLCB3, TIMM17A, EARS2, ZBTB42, NDUFS5, FKBP4, COBLL1, FHIT, CCT3, SLC12A6, CTD-3138B18.4, FAM78A, PDE4A,
PIM3, ENO2, B4GALT5, GPAM, PREX1, UBQLN4, TDG, TUBA1A, PPP1R14C, MBOAT7, CPB2, ANXA2, MYO1F, STMN1, SKP1, PLEK, GIMAP4, HSP90AA1, MFAP1, H3-3A, HSP90AB1, DNAJB6, UBC, NEURL1B, RP11-423H2.1,
LRRC45, E2F2, KCNH3, FAM133B, PGAM1, RFX1, ZNF385A, KCNAB3, BUB1, CDK2AP2, IL7R, TEX15, TUBA1C, VDR, SOD1, MT-ND6, COBL, ATP5MC1, CDK5R1, RECQL4, DNAJA2, LPCAT1, MAFG, CCND3, MORF4L2,
TRAF4, HIP1, FKBP1A, BUB1B, IRF1, CORO7-PAM16, PTOV1, GZMK, SPSB4, CD1D, LSM7, CD1E, HSPE1, HSPA5, KCNC3, DUXAP8, MUM1, S100A4, COX6B1, NYNRIN, TFDP2, SHISA2, SPATA13, EI24, SH3BP5L

Down-regulated or lower (250):
AARS1, ABCA3, ACSL6, ACY1, ADA2, ADAM33, ADAMTS17, ADM2, ADTRP, AK4, AKR1C3, ALCAM, ALPK1, ANKRD19P, ANKRD24, ANKRD28, ANO9, ANTXR1, ANXA1, APBA2, APLN, APP, ARHGAP42, ARHGEF10, ARHGEF12,
ARSG, ASNS, ATF5, ATP6AP1L, BCAT1, BCKDHA, BEND6, C1QTNF6, CABLES1, CACHD1, CACNB4, CARS1, CBS, CCNB3, CCPG1, CCT6B, CD48, CD72, CD79A, CDC42BPA, CECR7, CFAP47, CHI3L2, CNPY1, COL18A1,
COL27A1, COL4A4, COXFA4L2, CSAG1, CTBP2, CTBS, CTH, CXXC4, CYLD, CYP4V2, DDIT4, DDX60L, DENND5A, DOCK5, DST, EFHD1, EIF4EBP1, ENDOD1, EPHA3, EPSTI1, FAM149A, FAM171A1, FBXO32, FGFR1, FOXB1,
FRAS1, FRY, GARS1, GAS2, GAS7, GBP5, GCA, GOLM1, GPC4, GPT2, GUCY1A1, GZMA, H1-0, H6PD, HES1, HHAT, HHIP, HLCS, HPGD, HSH2D, IDNK, IFIH1, IGF2BP2, IGLL1, IL21R,
ISCA1P4, ITGA6, KCNA6, KIAA1549L, KIAA1671, KLHDC7B, KRCC1, LAMC3, LGALSL, LIMA1, LINC03040, LIPA, LOC102724560, LRATD2, LRRC28, LYRM9, MAGEA12, MAST4, MBP, MCC, MFAP4, MIA2, MR1, MRPS35, MST1,
MYCBPAP, MYCN, MYO15B, NABP1, NDST3, NIBAN1, NIPAL3, NKD2, NPL, NUMA1, ODAD2, OGN, OSBPL6, P2RX1, PALLD, PARD3B, PARM1, PATL2, PCK2, PELI2, PI16, PLCL1, PPEF1, PPP1R1C, PPP2R2B,
PPP3CA, PRDM8, PREX2, PRIMPOL, PRKACB, PRR15, PRSS57, PSAT1, PTPRC, PTPRD, PTPRK, PTPRVP, PXK, RAB37, RAB3GAP1, RAD9B, RAP1GAP2, RASEF, RFFL, RHBDD2, RIMS2, RNF13, RNF144B, RNF182, RP11-206L10.2,
RP11-705C15.2, RPS6KA2, SAMD13, SARS1, SCARB2, SEC23B, SEC31B, SEC62, SELENON, SERINC5, SERPINH1, SESN2, SESN3, SH3BP5, SHTN1, SIRT5, SLC1A4, SLC1A5, SLC24A1, SLC27A2, SLC43A1, SLC67A1, SLC6A9, SLC7A1, SLC7A11,
SMAGP, SMC1B, SORBS2, SPINT2, SPNS3, SRD5A3, SRP54, ST8SIA6, STAC, STAMBPL1, STC2, STRA6, SV2C, SYCE2, SYTL1, TACC2, TADA3, TBC1D3H, TCAM1P, THAP6, TK2, TLR3, TM6SF1, TMEM116, TMX4,
TNIK, TRAF3IP2, TRAT1, TREML2, TRIB3, TRIM66, TRPC5OS, TSEN15, TTC23, UBXN10, USP40, USP44, VCAN, VEGFA, VLDLR, VWDE, WIPI1, XKR5, XPNPEP2, ZBTB16, ZC3H6, ZMAT1, ZNF606, ZNF808, ZNF829

Study: GSE117128
